BRD-K17140735_-666_MCF7_6.0_h_11.1_um
Homo sapiens, Harmonizome dataset LINCS L1000 CMAP Signatures of Differentially Expressed Genes for Small Molecules

Set type: small molecule perturbation
Association: gene-small molecule associations by differential expression of gene following small molecule perturbation
Measurement: gene expression by L1000 assay

Increased expression (134):
- SPRED2 (sprouty related EVH1 domain containing 2)
- TNFRSF12A (TNF receptor superfamily member 12A)
- ZYX (zyxin)
- RGS2 (regulator of G protein signaling 2)
- PCK2 (phosphoenolpyruvate carboxykinase 2, mitochondrial)
- KLF6 (KLF transcription factor 6)
- KYNU (kynureninase)
- MYC (MYC proto-oncogene, bHLH transcription factor)
- HMGCS1 (3-hydroxy-3-methylglutaryl-CoA synthase 1)
- ZFP36L1 (ZFP36 like 1 zinc finger CCCH-type)
- PRDM1 (PR/SET domain 1)
- SOX4 (SRY-box transcription factor 4)
- SOX9 (SRY-box transcription factor 9)
- SAT1 (spermidine/spermine N1-acetyltransferase 1)
- FOXO3 (forkhead box O3)
- SLC25A36 (solute carrier family 25 member 36)
- NBPF10 (NBPF member 10)
- TSC22D3 (TSC22 domain family member 3)
- MAP3K8 (mitogen-activated protein kinase kinase kinase 8)
- PHLDA1 (pleckstrin homology like domain family A member 1)
- HSPA6 (heat shock protein family A (Hsp70) member 6)
- PHLDA2 (pleckstrin homology like domain family A member 2)
- FOSL1 (FOS like 1, AP-1 transcription factor subunit)
- GADD45A (growth arrest and DNA damage inducible alpha)
- APOBEC3B (apolipoprotein B mRNA editing enzyme catalytic subunit 3B)
- ARHGEF2 (Rho/Rac guanine nucleotide exchange factor 2)
- SYNGR3 (synaptogyrin 3)
- BRD4 (bromodomain containing 4)
- DDIT4 (DNA damage inducible transcript 4)
- VEGFA (vascular endothelial growth factor A)
- 1060P11.3
- PMAIP1 (phorbol-12-myristate-13-acetate-induced protein 1)
- SHB (SH2 domain containing adaptor protein B)
- COXFA4L2 (cytochrome c oxidase hypoxia associated subunit FA4L2)
- TRAF1 (TNF receptor associated factor 1)
- SQSTM1 (sequestosome 1)
- RELB (RELB proto-oncogene, NF-kB subunit)
- TNFAIP2 (TNF alpha induced protein 2)
- KLHL24 (kelch like family member 24)
- TRIB3 (tribbles pseudokinase 3)
- DUSP5 (dual specificity phosphatase 5)
- NKX3-1 (NK3 homeobox 1)
- DUSP4 (dual specificity phosphatase 4)
- LIF (LIF interleukin 6 family cytokine)
- SHMT2 (serine hydroxymethyltransferase 2)
- VLDLR (very low density lipoprotein receptor)
- ASNS (asparagine synthetase (glutamine-hydrolyzing))
- IER2 (immediate early response 2)
- ARID1A (AT-rich interaction domain 1A)
- EGR1 (early growth response 1)
- JUND (JunD proto-oncogene, AP-1 transcription factor subunit)
- FOS (Fos proto-oncogene, AP-1 transcription factor subunit)
- CARS1 (cysteinyl-tRNA synthetase 1)
- ZC3H12A (zinc finger CCCH-type containing 12A)
- IER5 (immediate early response 5)
- ATXN1 (ataxin 1)
- CX3CL1 (C-X3-C motif chemokine ligand 1)
- NFIL3 (nuclear factor, interleukin 3 regulated)
- IFRD1 (interferon related developmental regulator 1)
- ZFP36 (ZFP36 zinc finger CCCH-type)
- TBC1D9 (TBC1 domain family member 9)
- IL6 (interleukin 6)
- MYO10 (myosin X)
- IGF2BP3 (insulin like growth factor 2 mRNA binding protein 3)
- SETD5 (SET domain containing 5)
- DUSP8 (dual specificity phosphatase 8)
- SINHCAF (SIN3-HDAC complex associated factor)
- MAFF (MAF bZIP transcription factor F)
- MCL1 (MCL1 apoptosis regulator, BCL2 family member)
- RAD23A (RAD23 nucleotide excision repair protein A)
- LDLR (low density lipoprotein receptor)
- TNFAIP6 (TNF alpha induced protein 6)
- UBE2H (ubiquitin conjugating enzyme E2 H)
- ANXA3 (annexin A3)
- NFKBIA (NFKB inhibitor alpha)
- TXNIP (thioredoxin interacting protein)
- CLDN4 (claudin 4)
- ATF3 (activating transcription factor 3)
- DDIT3 (DNA damage inducible transcript 3)
- SLC2A6 (solute carrier family 2 member 6)
- ATP1B1 (ATPase Na+/K+ transporting subunit beta 1)
- LTF (lactotransferrin)
- NIBAN1 (niban apoptosis regulator 1)
- WAC (WW domain containing adaptor with coiled-coil)
- LPP (LIM domain containing preferred translocation partner in lipoma)
- RNF19B (ring finger protein 19B)
- BTG1 (BTG anti-proliferation factor 1)
- CCL20 (C-C motif chemokine ligand 20)
- ATF4 (activating transcription factor 4)
- KLF4 (KLF transcription factor 4)
- KRT6B (keratin 6B)
- CD44 (CD44 molecule (IN blood group))
- TNFAIP3 (TNF alpha induced protein 3)
- BRD2 (bromodomain containing 2)
- RIPK2 (receptor interacting serine/threonine kinase 2)
- KDM3A (lysine demethylase 3A)
- FASN (fatty acid synthase)
- ICAM1 (intercellular adhesion molecule 1)
- STX3 (syntaxin 3)
- NAMPT (nicotinamide phosphoribosyltransferase)
- PPP1R15A (protein phosphatase 1 regulatory subunit 15A)
- DDR1 (discoidin domain receptor tyrosine kinase 1)
- CCL5 (C-C motif chemokine ligand 5)
- TSC22D1 (TSC22 domain family member 1)
- TLK2 (tousled like kinase 2)
- GEM (GTP binding protein overexpressed in skeletal muscle)
- FOSB (FosB proto-oncogene, AP-1 transcription factor subunit)
- ISG20 (interferon stimulated exonuclease gene 20)
- KLF2 (KLF transcription factor 2)
- PXN (paxillin)
- CXCL8 (C-X-C motif chemokine ligand 8)
- AREG (amphiregulin)
- AARS1 (alanyl-tRNA synthetase 1)
- DUSP1 (dual specificity phosphatase 1)
- TRIB1 (tribbles pseudokinase 1)
- SCD (stearoyl-CoA desaturase)
- INSIG1 (insulin induced gene 1)
- RSRC2 (arginine and serine rich coiled-coil 2)
- JUNB (JunB proto-oncogene, AP-1 transcription factor subunit)
- MTA1 (metastasis associated 1)
- COG5 (component of oligomeric golgi complex 5)
- SLC3A2 (solute carrier family 3 member 2)
- SMAD3 (SMAD family member 3)
- MBNL2 (muscleblind like splicing regulator 2)
- IER3 (immediate early response 3)
- CLDN3 (claudin 3)
- BHLHE40 (basic helix-loop-helix family member e40)
- RHOB (ras homolog family member B)
- NINJ1 (ninjurin 1)
- P2RX4 (purinergic receptor P2X 4)
- PLK2 (polo like kinase 2)
- NRIP1 (nuclear receptor interacting protein 1)
- HMOX1 (heme oxygenase 1)
- JUN (Jun proto-oncogene, AP-1 transcription factor subunit)

Decreased expression (65):
SYNM ABCD3 CYCS ATP1A2 TSEN2 DKK3 GATM ID1 MGST3 ATF5 FSTL1 COX7B SRGN LSM3 CASP6 HOXC6 PTX3 FABP5 GNG11 BAG3 WFS1 ATP5ME ASCL1 ADIRF SNRPG
EMP2 COX5B TXNL4A PKIA RPS27L EFEMP1 COX11 DKK1 GJA1 NDUFA2 PPP1R3C B3GNT1 SELENOW AGPAT5 ANPEP ID3 SLC4A4 ADD3 SPINK1 RCN2 COXFA4 LTBP1 OLFML3 PEX11A OIP5
SLC30A1 NDUFB1 HIGD1A HMGN3 PTGDS MT1M TIMM8B SFPQ ACTA2 GPM6B GET1 TMEM47 CDC25A OLFM4 MAT2A
